Organism: Homo sapiens
Source: Harmonizome dataset LINCS L1000 CMAP Chemical Perturbation Consensus Signatures
Set type: small molecule perturbation
Association: gene-small molecule associations by differential expression of gene following small molecule perturbation
Measurement: gene expression by L1000 assay

Increased expression (198):
PRSS8, KLF2, CRYAB, EIF3I, KLF9, NPC2, MYL12B, MARCKSL1, CSF2, EIF2AK3, MLXIPL, NDRG1, APBB1IP, FYN, KDELR2, MYL12A, ZPR1, GNB1, WDR1, GSR, RPL23AP7, CEBPB, PLOD1, TAGLN, MMP8,
SNRPF, ZNF253, STXBP1, MYL9, S100A13, CEACAM8, PHB2, SORT1, MAP2K3, RHOB, CSF1, COTL1, KIT, MIR600HG, CCNB1IP1, PDIA4, RAB1B, ITM2B, COL4A1, BPI, ECSIT, TENT5A, LDAF1, FERMT2, ARCN1,
RAP2A, CGGBP1, YRDC, SCRG1, CA14, MANF, PLEK2, SH3GL2, CBLB, DEFA4, CSRP1, ZNF468, NTAN1, NFKBIA, PPP2R1A, H1-6, RAB31, GPR135, TPST2, COX4I1, CYP3A4, KLF3, SERPINB8, SH3BGR, CTSG,
MMP9, MTMR12, SNX3, CD22, S100A12, GPATCH3, EIF4EBP1, POLR2F, PLPP3, PAPPA2, GSK3B, SOD2, MAF, MPG, CDA, ALDH3A2, LCN2, COX17, MTCH1, ACSM5, STIM1, ARPC4, CAMP, GPX3, CDK1,
PLPBP, DCTN3, JAG1, TAC3, KCNG1, MAP3K8, RRAS, IFI30, GPD1L, ODC1, S100A14, PLA2G5, CERK, TATDN2, AGO3, FXR2, CROCCP3, GNG7, NID2, CCL21, ARL2, MAPKAPK2, KDM5B, LIPG, ZNF250,
TGDS, SUN2, USF2, ZNF202, G0S2, ZNF175, TSPAN15, RRAGD, PADI4, NFIL3, PEX19, CKAP4, ARF1, JUND, RASGRP2, DSCAM, HAS1, UBE2M, CCT7, DNAJC1, CSRP2, RSL1D1, MTERF1, FPR1, ADCY8,
GFAP, PMP22, TADA3, CD68, GRN, LGALS8, OLFML2A, H2BC12, CYBB, LTF, ALOX5AP, CCL20, CNN3, COXFA4L2, NEU1, CHST7, PTTG1, ANXA6, DEXI, RAB7A, LUZP1, LYRM4, NFE2L2, CDKN2D, SRRM1,
MYL10, CISD1, SZRD1, MAP3K1, EEIG1, EIF3L, DHPS, HTRA1, TNFAIP6, RTN3, ZNF345, ADGRL4, RRN3, BBOF1, GPI, XYLT1, RP2, LASP1, AGT, RPS25, P4HA1, CCND2, PIK3C3

Decreased expression (287):
ZBTB24, MBD1, FAM174B, MTUS1, SMARCC1, LIMK2, ADPGK, RPL10, NUP93, NBR2, RAB21, DRAM1, YTHDC2, BCL9, RAB15, GK3, CHMP6, PDHX, TRIM32, ABCA3, HELLS, NOL8, CDK2, CRLF2, PIK3C2B,
RAPGEF3, LYZL6, ETV5, PHIP, TRAM2, FDXR, TNFRSF8, FANCE, NGRN, MUC16, VPS54, INTS14, CHAF1B, PIGZ, SLC35F6, PLEKHS1, TRIM14, ZNF839, LARP4B, FSCN1, PTGER1, DAPP1, CRYBG1, LY6E, FOLH1B,
OR1E1, OR2C1, TMEM143, UPF3B, IL13RA1, CNOT6, SLC34A2, BCL2L10, RFX5, PALB2, PRPH2, SLC6A2, NPAS2, USP4, ATR, CST5, PTGER3, ERAP2, CRHR2, ARIH1, PGS1, SMARCC2, EMC2, ADGRG6, MECOM,
PTGIR, SMARCA5, MAB21L4, ARTN, SCNN1A, PRDM5, CLDN11, ZNF217, WWC1, GABRA5, UBE2D2, ODAD2, ACVRL1, LGALS14, CLK2, DHX58, NOD2, POU2F1, EPHB4, RUFY1, NECTIN1, KIR2DL4, ANXA9, HOXA11, HS2ST1,
TP53I3, TFCP2L1, STX6, DKC1, PTPRR, CFAP46, MYRF, MTCL2, PRSS12, NEK3, NOAZFP, PCBD1, ZMAT3, DCPH1, BRD7, PODNL1, NFX1, SLC16A8, REEP4, PMS1, AGER, ARFGEF1, FHIP2B, WNT7A, RNASEH1,
ATG3, ATXN2, MRM2, WWC3, PEX11B, RBPJL, AKT1, RAI14, HTR3A, CLCN2, ALPI, FAM182A, MCM3AP, PSIP1, MTNAP1, DEPDC1B, OR51E2, BNC2, EXOSC7, NAAA, OR11A1, HOXB1, PARP4, SECISBP2, CTDSPL,
PANK2, DUSP14, KMT2D, CPOX, PLXNB3, FBXW2, ISOC1, STX16, OR3A3, NR2F2, LSM6, DST, OR2F1, DEPDC5, RPL4, KCNH6, NCAPD3, XPO7, ATP6V0B, BICD2, GPR161, PLA2G7, MYDGF, ASIC2, QTRT2,
UNC93A, GJA3, POP1, SEMA4A, TRIM22, ATXN1, SERINC5, GPR107, HEATR1, HPS5, HOXD1, DOT1L, ZNF221, MMP26, REC8, MME, CHRNA6, IL20RA, SLC68A1, CPSF6, PON2, SMPD2, SPG11, HOXC6, CBX5,
PTPN13, TRPV6, CLEC4E, SH2D4A, CHTOP, TNK2, RBM5, SSTR1, REV1, RLN1, JPT2, PADI3, ST8SIA4, GTF2E1, MBTPS2, PSMD11, GTPBP3, OR1G1, WDR73, PIWIL2, ABCA12, NHERF4, BAG1, PRODH, THG1L,
PSPN, RUFY2, TLK1, AP3B1, SLCO3A1, RUFY3, DDX23, MYO7B, UBA3, DCTD, COLEC12, LAD1, PALMD, TIA1, UBE2A, ECPAS, FFAR2, P2RY6, PCGF3, EFNA5, XPC, BMS1, NAT10, OVOL1, HOXC4,
RAPGEF5, TUSC3, SIRPA, GPR87, CXADR, LOXL3, CEP170B, CCL1, SNX27, CRHBP, TIMM23, YEATS2, GHSR, GDF10, FABP6, CLDN17, EGLN3, AQP2, KPLCE, PNPO, IL12A, MAT2A, ABCG1, CYBC1, CAND1,
NDNF, ETV4, TNFSF4, CYP2U1, DUS2, POGLUT1, TMPO, CCDC40, SERPINA6, KIAA0753, USP12P1, MTX2

Gene list: BRD-K32362211
